BRD-K41557448_-666_HEPG2_6.0_h_10.0_um
Homo sapiens, Harmonizome dataset LINCS L1000 CMAP Signatures of Differentially Expressed Genes for Small Molecules

Set type: small molecule perturbation
Association: gene-small molecule associations by differential expression of gene following small molecule perturbation
Measurement: gene expression by L1000 assay

Increased expression (46):
HOOK2, GPATCH8, PLAC8, SORD, MRPS30, RARRES1, IFITM2, FAM30A, MAP7, IKZF1, HACD1, GSTA4, SUB1, IFITM1, SIAH2, MBOAT7, SFTPA2, CXCL10, ANKRD10, CXCL13, IFI44L, TNFSF10, NUP210, GNAS, CXCL8,
PTP4A1, ITM2A, HMGCS1, CYB561, AIM2, BASP1, HLA-DQA1, RGS2, S100A7, TENT5A, SLC27A2, RAB4A, PRPS1, 1060P11.3, SERPINB9, PXMP2, DKK1, SLPI, IL2RB, RASA1, IDO1

Decreased expression (28):
CXCL14 ALDOB UCP2 ANPEP MPO AZGP1 SDC4 ARHGAP29 MT1X MME ID1 AUTS2 RGCC KCTD12 CYP3A5 MT1M AQP3 IGL CD9 MT1G IPO13 MT1E IGFBP5 FGFR2 STC1
MT1F DKK3 IARS2
